Set: FBXL20
Species: Homo sapiens
Database: Harmonizome dataset LINCS L1000 CMAP CRISPR Knockout Consensus Signatures
Description: F-box and leucine-rich repeat protein 20. Members of the F-box protein family, such as FBXL20, are characterized by an approximately 40-amino acid F-box motif. SCF complexes, formed by SKP1 (MIM 601434), cullin (see CUL1; MIM 603134), and F-box proteins, act as protein-ubiquitin ligases. F-box proteins interact with SKP1 through the F box, and they interact with ubiquitination targets through other protein interaction domains (Jin et al., 2004 [PubMed 15520277]).[supplied by OMIM, Mar 2008] (NCBI Entrez Gene Database, 84961)
Link: https://ncbi.nlm.nih.gov/gene/84961
Set type: gene perturbation
Association: gene-gene associations by differential expression of gene A following perturbation of gene B
Measurement: gene expression by L1000 assay

Increased expression (250):
RTN2, CHI3L1, ATF3, IFI27, DYNLL1, BCL2A1, SLC6A14, RRAGD, ZMYM2, CXCL8, KRT23, TMSB15A, CXCL1, FMO3, RNF128, MAB21L1, E2F2, MX1, CRISP3, RXYLT1, SMAD3, RND3, DUSP2, SLC5A6, SLC2A10,
SERPINA1, CCL20, GTF3A, NEBL, CHAC1, CYB561, IL1R1, AK1, ASS1, YME1L1, UTP14A, SLC7A1, IFRD1, BTF3P11, USP6NL, JUNB, GPNMB, BEX3, IL1RN, PTGS2, MAPKAPK5, TESC, CXCL5, DHDDS, PITX3,
ATP13A3, BAMBI, ARG1, ZFAND5, XIC, PSCA, PLBD1, ALDH2, S100P, MSRB2, IFI44, CYP4F3, FIS1, MAFF, MAB21L2, NEDD9, SPINK1, H1-0, UBL3, F3, ALB, MOSPD1, IVNS1ABP, SULT1C2, MSLN,
POLR2I, GTF2IRD1, PPP1R15A, GCH1, IFIT1, BCAT1, MUC5AC, LCN2, GMDS, TYRP1, TNFAIP6, TM9SF3, ACSS3, PDZK1IP1, WIPI1, ASNS, ZNF91, CXCL6, IFRD2, GNAS, ORM1, BEX4, CTSE, CDKN2C, ARMCX2,
PAH, ASAP2, MMP12, CLIC3, IFIT3, SLC25A13, BHMT, FKBP1B, ADGRL2, RPIA, CD55, STAT1, APOLD1, IDH2, SPRY2, AKT3, NUP58, PDLIM4, MIOS, CXCL2, SAMD4A, GPX7, IFI44L, ADAMTS5, FCGR3B,
NAPA, SINHCAF, PTPN11, UBR7, MANSC1, FBP1, STC2, DIPK1A, KCMF1, SMC1A, TCN1, CRP, MMP8, RNF13, SGCE, CCSER2, FXYD3, PLEKHA5, HILPDA, PRDX2, PPM1H, PRKD3, ACSL1, VDAC2, ADM,
BMPR1A, RGS4, GGH, TMEM260, AUTS2, KLF9, SPRR3, RFK, CAMP, RCAN1, ELF5, ENPP2, QPCT, RHBDF1, WSB2, ATP11B, PPL, CAVIN3, DCK, ZBTB18, RADX, MMP3, DEFB4A, OAS1, ODC1,
RGS3, AHSG, CYP2E1, TDG, TBC1D8B, ARMCX1, ODAM, RGS5, MSRB1, STOM, CIRBP, ZNF331, KCNJ8, PSTPIP2, SLC31A1, MYL12B, CLC, RGS1, NOX4, ME2, HBD, SHOX2, AOPEP, PER1, F5,
ALG5, PAWR, SERPINB1, VASH2, CUEDC2, GUK1, ADH5, SLC38A4, PON1, ZMIZ1, APPBP2, AICDA, ZNF175, CEACAM8, GREM1, NUPR1, IARS1, OGFRL1, EXOSC5, GHITM, ACAA2, AGTPBP1, ANXA1, CNIH3, MAP3K7CL,
PRG2, ZNF83, WIF1, ZIC1, EGR3, GBA1LP, BPI, BCAS3, CXCL3, LY75, XPOT, SDC2, CENPE, EML1, CYP4B1, CYP3A5, SMAD4, ATF4, MME, BUD31, FMO2, ANGPTL2, DDIT4, ATP6V0A2, MDFIC

Decreased expression (249):
COL4A5, CASP10, STK10, FABP4, EIF5A, SERPINE2, COL4A6, AGR2, APOD, ITM2C, DSP, RPS4Y1, NR2F1, C3, CCL19, PIP, SFRP4, F13A1, CLEC2B, MAP7, CD99, CDC42, CPM, IKZF1, KRT17,
KRT14, AQP1, TPD52, SNAP25, LAPTM4B, PRNP, BCHE, EIF1AY, NXN, GRB14, SPON1, PRKCB, AEBP1, ITPR1, FCGBP, HAT1, PCDH9, MALL, APLP2, LSM5, RUNX3, ASRGL1, TPP1, HOPX, PLA2G2A,
ITGB4, ITGA6, CLCA2, CILP, EMP3, ADARB1, CRIP1, RRBP1, CASP8, EZR, SLC15A2, EPCAM, BRD4, GPM6A, STIP1, LGALS2, KRT6A, CAV1, MSX1, CASP1, HMGCS1, LGALS1, MARCKS, COMP, C7,
P2RX1, BAG3, CA2, MTA1, SRPX, SRC, IGFBP6, CHKB, SPINK2, CLU, FASN, SCUBE2, CCL5, ABCG2, FEZ1, PDGFD, KCNN2, CXCL14, MAFB, EAF2, THBS1, NRGN, TFPI, NAT1, RAPSN,
NPC2, KDM5D, PMP22, POU2AF1, ARHGEF3, ISLR, SULT1A1, S100A10, GASK1B, CNOT6, WSB1, CD93, FBLN1, HOOK2, TPSAB1, ACTB, RPS6KA5, LAPTM5, SLC39A8, SORBS1, PRKCZ, SC5D, GLRX, COL4A2, MTUS1,
DHCR24, SCRG1, MICAL2, GIMAP6, ACKR1, A2M, RDX, NUTF2, GUCY1A1, SPTBN1, CCL21, PODXL, KANK2, FLRT2, EDNRA, SDC3, SYT1, APLNR, CELF1, FEZ2, AKR1C3, SORD, VDAC1, PNMA1, CSTA,
NBL1, PDIA4, JCHAIN, CHRDL1, TGFB1, AKR1B1, NPY1R, NLRP2, RCAN2, CX3CR1, FXYD5, OLFM4, NDNF, PSMF1, CALD1, S100B, SULT1A2, CCND2, SLC22A5, ZDHHC11, FBN2, CELSR1, MAN2A1, SLCO2B1, FLNA,
DPY19L1, RXRA, AHNAK, DEPTOR, CSRP1, SLC16A1, LY86, NETO2, AOC3, RIN2, AP2A2, LAMP5, TAF15, CFD, ARHGEF4, IGF2BP3, RESF1, PTGIS, GAS7, LMNB1, FN1, HOXB6, MBOAT7, HPRT1, HOXB7,
MFNG, PON2, PTGDS, VSNL1, TIMP1, OSR2, NKX2-2, NEFH, CPOX, LDOC1, FAM3C, HSPE1, PIEZO1, ADH1B, ACACA, STK17A, MYH11, NHERF1, CXCL13, TSPAN13, PKP2, SDHAP1, ADCY7, CD86, ACLY,
ETS2, PKP3, CNTN1, DNAJC12, HDAC4, PLAAT4, STT3A, CDC20, PLEC, RNASE1, AK4, PUF60, MLXIP, GFAP, IFNGR1, CHST1, NTRK2, TMEM131, S100A2, SLC25A1, SELENOP, PYGL, LPAR6, YWHAH
